Set: LJP006 HS578T 24H-radicicol-10
Species: Homo sapiens
Database: Enrichr library LINCS L1000 Chem Pert
Set type: genes differentially expressed after treatment with a drug or compound
Resource: https://clue.io/

Up-regulated or higher (87):
- KRT19 (keratin 19)
- IGF2BP2 (insulin like growth factor 2 mRNA binding protein 2)
- CDA (cytidine deaminase)
- SORD (sorbitol dehydrogenase)
- BRD8 (bromodomain containing 8)
- PRKD2 (protein kinase D2)
- ME1 (malic enzyme 1)
- FBLN1 (fibulin 1)
- STEAP1 (STEAP family member 1)
- WFS1 (wolframin ER transmembrane glycoprotein)
- SPINT2 (serine peptidase inhibitor, Kunitz type 2)
- IL1R2 (interleukin 1 receptor type 2)
- ASS1 (argininosuccinate synthase 1)
- AGR2 (anterior gradient 2, protein disulphide isomerase family member)
- USP47 (ubiquitin specific peptidase 47)
- ATP6V0E1 (ATPase H+ transporting V0 subunit e1)
- HACD3 (3-hydroxyacyl-CoA dehydratase 3)
- CCND2 (cyclin D2)
- COL2A1 (collagen type II alpha 1 chain)
- BAG3 (BAG cochaperone 3)
- FXR1 (FMR1 autosomal homolog 1)
- KLK11 (kallikrein related peptidase 11)
- SPR (sepiapterin reductase)
- HSPA8 (heat shock protein family A (Hsp70) member 8)
- CKS2 (CDC28 protein kinase regulatory subunit 2)
- NUDT9 (nudix hydrolase 9)
- AURKA (aurora kinase A)
- CLDN8 (claudin 8)
- BHLHE41 (basic helix-loop-helix family member e41)
- KLK3 (kallikrein related peptidase 3)
- CASP10 (caspase 10)
- P4HA2 (prolyl 4-hydroxylase subunit alpha 2)
- HSPH1 (heat shock protein family H (Hsp110) member 1)
- AFF1 (ALF transcription elongation factor 1)
- DENND1B (DENN domain containing 1B)
- CRYZ (crystallin zeta)
- YKT6 (YKT6 vesicular SNARE protein)
- CCNB2 (cyclin B2)
- LCN2 (lipocalin 2)
- CENPN (centromere protein N)
- PLA2G2A (phospholipase A2 group IIA)
- ADI1 (acireductone dioxygenase 1)
- PIK3R3 (phosphoinositide-3-kinase regulatory subunit 3)
- EGF (epidermal growth factor)
- MAP2K6 (mitogen-activated protein kinase kinase 6)
- HOXD1 (homeobox D1)
- HSPE1 (heat shock protein family E (Hsp10) member 1)
- CSGALNACT1 (chondroitin sulfate N-acetylgalactosaminyltransferase 1)
- MAOA (monoamine oxidase A)
- AKR1C2 (aldo-keto reductase family 1 member C2)
- DNAJB1 (DnaJ heat shock protein family (Hsp40) member B1)
- SEMA3F (semaphorin 3F)
- CRELD2 (CRELD disulfide isomerase 2)
- TSPAN13 (tetraspanin 13)
- AKR1C3 (aldo-keto reductase family 1 member C3)
- RAPGEF2 (Rap guanine nucleotide exchange factor 2)
- RARRES1 (retinoic acid receptor responder 1)
- GCNT3 (glucosaminyl (N-acetyl) transferase 3, mucin type)
- PIR (pirin)
- YPEL5 (yippee like 5)
- HMOX1 (heme oxygenase 1)
- AKR1C1 (aldo-keto reductase family 1 member C1)
- P4HA1 (prolyl 4-hydroxylase subunit alpha 1)
- NEDD4L (NEDD4 like E3 ubiquitin protein ligase)
- KIZ (kizuna centrosomal protein)
- IDH1 (isocitrate dehydrogenase (NADP(+)) 1)
- AGL (amylo-alpha-1,6-glucosidase and 4-alpha-glucanotransferase)
- PDGFRL (platelet derived growth factor receptor like)
- CRABP1 (cellular retinoic acid binding protein 1)
- DNAJB2 (DnaJ heat shock protein family (Hsp40) member B2)
- HSPD1 (heat shock protein family D (Hsp60) member 1)
- FTH1 (ferritin heavy chain 1)
- BTN3A2 (butyrophilin subfamily 3 member A2)
- ARG2 (arginase 2)
- QPRT (quinolinate phosphoribosyltransferase)
- UCHL1 (ubiquitin C-terminal hydrolase L1)
- ITM2A (integral membrane protein 2A)
- ITM2C (integral membrane protein 2C)
- SELENOP (selenoprotein P)
- ADGRG2 (adhesion G protein-coupled receptor G2)
- NDRG1 (N-myc downstream regulated 1)
- SLC5A3 (solute carrier family 5 member 3)
- NME4 (NME/NM23 nucleoside diphosphate kinase 4)
- SOS1 (SOS Ras/Rac guanine nucleotide exchange factor 1)
- PIAS1 (protein inhibitor of activated STAT 1)
- EGFL6 (EGF like domain multiple 6)
- NUSAP1 (nucleolar and spindle associated protein 1)

Down-regulated or lower (128):
- AUTS2 (activator of transcription and developmental regulator AUTS2)
- GABBR2 (gamma-aminobutyric acid type B receptor subunit 2)
- BGN (biglycan)
- PMP22 (peripheral myelin protein 22)
- TNC (tenascin C)
- DLX2 (distal-less homeobox 2)
- SDC4 (syndecan 4)
- PTGIS (prostaglandin I2 synthase)
- MICAL2 (microtubule associated monooxygenase, calponin and LIM domain containing 2)
- GRIA2 (glutamate ionotropic receptor AMPA type subunit 2)
- STX1A (syntaxin 1A)
- AREG (amphiregulin)
- H1-0 (H1.0 linker histone)
- TPM2 (tropomyosin 2)
- RAB31 (RAB31, member RAS oncogene family)
- C2CD5 (C2 calcium dependent domain containing 5)
- ID2 (inhibitor of DNA binding 2)
- LDOC1 (LDOC1 regulator of NFKB signaling)
- THBD (thrombomodulin)
- RFTN1 (raftlin, lipid raft linker 1)
- DKK1 (dickkopf Wnt signaling pathway inhibitor 1)
- CA2 (carbonic anhydrase 2)
- IER3 (immediate early response 3)
- EGR1 (early growth response 1)
- DACT1 (dishevelled binding antagonist of beta catenin 1)
- MEG3 (maternally expressed 3)
- IGFBP3 (insulin like growth factor binding protein 3)
- MYC (MYC proto-oncogene, bHLH transcription factor)
- GEM (GTP binding protein overexpressed in skeletal muscle)
- TAGLN2 (transgelin 2)
- SCG5 (secretogranin V)
- ATP1B1 (ATPase Na+/K+ transporting subunit beta 1)
- NREP (neuronal regeneration related protein)
- KRT23 (keratin 23)
- MTCL1 (microtubule crosslinking factor 1)
- PLAGL1 (PLAG1 like zinc finger 1)
- FAM216A (family with sequence similarity 216 member A)
- AMOTL2 (angiomotin like 2)
- SLC38A1 (solute carrier family 38 member 1)
- CCN1 (cellular communication network factor 1)
- THBS1 (thrombospondin 1)
- PSD3 (pleckstrin and Sec7 domain containing 3)
- EREG (epiregulin)
- PLS3 (plastin 3)
- BMP2 (bone morphogenetic protein 2)
- EMP1 (epithelial membrane protein 1)
- TPM1 (tropomyosin 1)
- CYB5A (cytochrome b5 type A)
- FOSL1 (FOS like 1, AP-1 transcription factor subunit)
- F3 (coagulation factor III, tissue factor)
- MFAP2 (microfibril associated protein 2)
- SERPINB2 (serpin family B member 2)
- ADCY1 (adenylate cyclase 1)
- CXCL12 (C-X-C motif chemokine ligand 12)
- PAFAH1B3 (platelet activating factor acetylhydrolase 1b catalytic subunit 3)
- PXMP2 (peroxisomal membrane protein 2)
- LIG1 (DNA ligase 1)
- PDGFRA (platelet derived growth factor receptor alpha)
- RGS4 (regulator of G protein signaling 4)
- EGR3 (early growth response 3)
- DEPP1 (DEPP autophagy regulator 1)
- CHGB (chromogranin B)
- TSPAN5 (tetraspanin 5)
- AGT (angiotensinogen)
- SERPINE1 (serpin family E member 1)
- VEGFC (vascular endothelial growth factor C)
- ETV1 (ETS variant transcription factor 1)
- SERPINE2 (serpin family E member 2)
- TMEM158 (transmembrane protein 158)
- IGL (immunoglobulin lambda locus)
- KLF4 (KLF transcription factor 4)
- GREM1 (gremlin 1, DAN family BMP antagonist)
- AHR (aryl hydrocarbon receptor)
- PHLDA2 (pleckstrin homology like domain family A member 2)
- TFPI2 (tissue factor pathway inhibitor 2)
- PHLDA1 (pleckstrin homology like domain family A member 1)
- CALD1 (caldesmon 1)
- DNAJA3 (DnaJ heat shock protein family (Hsp40) member A3)
- DYNLT1 (dynein light chain Tctex-type 1)
- CCDC85B (coiled-coil domain containing 85B)
- SULF1 (sulfatase 1)
- DUSP6 (dual specificity phosphatase 6)
- SOX9 (SRY-box transcription factor 9)
- ID4 (inhibitor of DNA binding 4)
- ID1 (inhibitor of DNA binding 1)
- MCL1 (MCL1 apoptosis regulator, BCL2 family member)
- TIPARP (TCDD inducible poly(ADP-ribose) polymerase)
- FST (follistatin)
- APOBEC3B (apolipoprotein B mRNA editing enzyme catalytic subunit 3B)
- GATA6 (GATA binding protein 6)
- NFKBIA (NFKB inhibitor alpha)
- KRT81 (keratin 81)
- DCK (deoxycytidine kinase)
- GATM (glycine amidinotransferase)
- FHL2 (four and a half LIM domains 2)
- PAN2 (poly(A) specific ribonuclease subunit PAN2)
- PRKAR2B (protein kinase cAMP-dependent type II regulatory subunit beta)
- WSB2 (WD repeat and SOCS box containing 2)
- CIRBP (cold inducible RNA binding protein)
- PLSCR1 (phospholipid scramblase 1)
- GULP1 (GULP PTB domain containing engulfment adaptor 1)
- ASNS (asparagine synthetase (glutamine-hydrolyzing))
- TLR4 (toll like receptor 4)
- MAFF (MAF bZIP transcription factor F)
- AXL (AXL receptor tyrosine kinase)
- ARL4C (ARF like GTPase 4C)
- SPRY2 (sprouty RTK signaling antagonist 2)
- VCAN (versican)
- UPP1 (uridine phosphorylase 1)
- ABHD17A (abhydrolase domain containing 17A, depalmitoylase)
- EDN1 (endothelin 1)
- GNG12 (G protein subunit gamma 12)
- NPR3 (natriuretic peptide receptor 3)
- PCK2 (phosphoenolpyruvate carboxykinase 2, mitochondrial)
- SPRY4 (sprouty RTK signaling antagonist 4)
- PTPN12 (protein tyrosine phosphatase non-receptor type 12)
- RIN2 (Ras and Rab interactor 2)
- AMIGO2 (adhesion molecule with Ig like domain 2)
- PCCB (propionyl-CoA carboxylase subunit beta)
- LRRC17 (leucine rich repeat containing 17)
- INHBA (inhibin subunit beta A)
- PPFIBP1 (PPFIB scaffold protein 1)
- CCL2 (C-C motif chemokine ligand 2)
- NT5E (5'-nucleotidase ecto)
- GPR37 (G protein-coupled receptor 37)
- SRPX (sushi repeat containing protein X-linked)
- GINS1 (GINS complex subunit 1)
- TNFRSF12A (TNF receptor superfamily member 12A)
